# SD-6-035-A10

Organism: Homo sapiens
Source: Enrichr library LINCS L1000 Chem Pert Consensus Sigs
Set type: genes differentially expressed after treatment with a drug or compound
Resource: https://maayanlab.cloud/sigcom-lincs/#/Download

Up-regulated or higher (245):
A2M, ACAA1, ACAT2, ACSL5, ADAM28, AEBP1, AFP, AGR2, AHNAK2, AHSG, AIDA, AK4, AKR1B10, AKR1C1, AMIGO2, APLP2, APOL1, ARPC2, ARPC3, ASAP1, ASPN, ATAD2, ATP1A1, ATP2B4, ATP6V0E1,
ATP6V1D, BCHE, C1RL, CADM1, CALCA, CALD1, CARHSP1, CCDC47, CCN1, CD302, CD46, CD99, CDC20, CDC42EP4, CDC50A, CDH11, CEP57, CH25H, CHD3, CHL1, CHST1, CIAO3, CLDN1, CLEC11A, CLTB,
CNPY2, COL10A1, COL11A1, COL4A5, COL5A2, COPS7A, CPE, CPSF1, CSF1R, CSNK2A2, CTSH, CX3CR1, CYFIP1, DAAM1, DIRAS3, DKK4, DLC1, DLK1, DMD, E2F2, ECM1, ECPAS, EFNB3, EFR3A, ELAVL1,
ELOVL1, ELP1, EMP2, ENO2, ENTPD3, EPYC, ERG28, ERMP1, ESR1, EXOSC4, EXOSC7, FADS2, FAM111A, FDXR, FGB, FGG, FILIP1L, FKBP10, FLNB, FOXA1, GANAB, GASK1B, GBP2, GDE1, GLS2,
GLUL, GM2A, GNAS, GPR161, GPR87, GPX2, GREB1, GUCY1A1, HACD2, HELZ, HLA-DPA1, HOPX, HOXB2, HS2ST1, IFRD2, IFT25, IGFBP2, IGSF1, IL1RAP, IMPDH2, INHBB, INPP5F, IRS1, ISLR, ITIH2,
KCNMB1, KCNN2, KIAA0753, KLK10, KLK11, KRT15, KRT6A, KYNU, LAD1, LAMC2, LEF1, LIMS1, LMO3, MAN1A1, MBOAT7, MEIS1, MGP, MKI67, MKNK1, MMP11, MMP7, MOXD1, MPZL2, MSLN, NCAM1,
NOTCH2, NPC2, NPTN, NPY1R, NUPR1, NUSAP1, OBSL1, OSBPL10, P4HTM, PAEP, PAWR, PCP4, PCSK1N, PEG3, PEX6, PLLP, PLN, POLG2, PPP1CC, PRF1, PRKAR1A, PRPH, PRR7, PRSS21, PSCA,
PTGER3, PTK7, QPCT, RAB25, RAD23B, RAD51C, RAMP1, RDH11, REV3L, RIMBP2, RNASET2, RPAP1, RUNX1, SCG2, SELENOP, SEMA4C, SERPINA1, SERPINA5, SERPINA6, SERPINF1, SEZ6L2, SHROOM2, SIGMAR1, SIK1, SINHCAF,
SLC24A3, SLC2A1, SLC35F2, SLC39A4, SMARCA1, SMC1A, SNTB1, SORD, SORL1, SPINK1, SPOCK1, SPON2, SQLE, SRSF1, SRSF11, ST6GALNAC5, STEAP1, STIMATE, TBC1D10B, TDO2, TESC, TFDP1, TGFBI, TGFBR2, THBS1,
THEM6, THOC7, TMEM123, TMEM131, TMEM158, TMEM43, TMX1, TRPS1, TSPAN8, TSPYL4, TXNIP, VAMP1, WBP2, WDTC1, WNK1, WT1, YBX3, ZMAT3, ZNF185, ZNF512B

Down-regulated or lower (248):
ABCG1, ACAT1, ACKR3, ACOT9, ACP5, ADAMTS1, ADD3, ADIPOQ, ADIRF, AGTR1, AKAP12, AKR1B1, ALOX5AP, ANK2, ANPEP, ANXA3, AOC1, ARHGAP29, ARHGEF2, ARMCX2, ARMCX3, ARMCX6, ASL, ATF3, ATP13A3,
ATP1A2, ATP8B1, AUTS2, AZGP1, BDNF, BEX1, BMP2, BPGM, BPI, C1QA, CA2, CA4, CBLB, CCNB1, CD36, CD52, CDA, CDC42, CDKN1C, CDKN2C, CEBPG, CFB, CFD, CHAC1, CHD7,
CHI3L1, CHRDL1, CHUK, CLDN5, CLEC3B, CLIC5, COL4A3, COMMD3, COTL1, COX7A1, COX7B, CPM, CRKL, CRY1, CRYAB, CSTA, CTSG, CXCL14, CXCL5, CYBA, CYP1B1, DAB2, DDIT3, DDIT4, DLD,
DNAJB9, DSP, ECHDC3, ELN, ERBB4, EREG, FABP4, FABP5, FAM107A, FAR2, FBN2, FBP1, FBXO11, FERMT2, FEZ1, FGF2, FHL1, FIS1, FOXD1, FST, FSTL1, FXYD1, FXYD2, G0S2, GALC,
GALNT12, GLRX, GMFB, GMFG, GNG11, GOLT1B, GPD1, GPX4, GRK5, HBP1, HERPUD1, HK2, HMG20B, HMOX1, HSPA5, ID1, ID4, IFI30, IFIT5, IFITM1, IFITM2, IGFBP6, IL7R, ISYNA1, ITGAM,
ITGBL1, JARID2, JCHAIN, KAZN, KCNJ16, KCNJ2, KLF2, KLF9, LEPR, LGALS3, LIMA1, LIMCH1, LPAR1, LPL, LTF, LXN, MAMLD1, MET, MGAM, MGLL, MICAL1, MID1, MKKS, MS4A3, MSN,
MT1E, MT1F, MT1G, MT1H, MT1HL1, MT1M, MT1X, MT2A, MXI1, NAMPT, NEBL, NES, NETO2, NFU1, NMRK1, NNMT, NPTX2, NTRK2, NTS, NXT2, OLFM4, OPHN1, PAPSS2, PARL, PBLD,
PCK1, PCOLCE2, PEPD, PFKFB3, PGGHG, PHYH, PLCB4, PLIN1, PLIN2, PLPP3, PMP22, POLR2I, POSTN, PPARG, PRKAR2B, PRPS1, PSMB8, PSMB9, PTER, PTP4A2, PTX3, PXMP2, RARRES1, RBM47, REG1A,
RGS1, RHOBTB1, RHOBTB3, RIN2, RNASE1, RND3, RPS6KA2, S100A12, S100A8, S100A9, SAMSN1, SCAND1, SCD5, SCGB1D2, SDF2L1, SEMA6A, SGK1, SLC16A6, SLC17A3, SLC17A5, SLC22A4, SLC35B1, SLC3A1, SLC4A4, SLC67A1,
SLC7A7, SLPI, SOX11, SRGN, STC2, SUPV3L1, TCEAL9, TCN2, TEK, TFRC, TIMP3, TIMP4, TMSB15A, TNFSF10, TSC22D1, UAP1, UCHL1, VEGFA, WSB1, XYLT1, ZIC1, ZNF423, ZNF586
